Silenced gene: TSC22D3
Species: Homo sapiens
Database: CM4AI KOLF21J CRISPRi Gene Perturbation Atlas, Harmonizome

Up-regulated genes (220):
CNGB1, BCL2, OR51G2, USH1G, GCDH, PWWP2A, ITGAM, SRMS, TMEM243, MYH15, CGB2, CELA3B, REELD1, TBX5, IL20RA, ERVV-2, ICAM4, TGM6, TECRL, SLC26A4, TECTB, NMUR2, TCF23, ULK4, PRPF3,
PLIN1, MUC12, JCHAIN, ASB15, ADIRF, ATG9A, CGB3, CC2D2A, TAS2R5, ETV3L, MS4A3, COX8C, NRROS, EARS2, NUTM2B, PRSS57, TBATA, ASMT, H2AX, CLPS, TRAPPC8, ZNF274, HTRA4, ZGLP1, NCKAP1L,
SIGLEC7, SERINC2, HSPBAP1, PTF1A, TPSD1, NTRK1, SPACA6, CES5A, AGT, COX6A2, MUC17, DRD4, MAS1, ARF6, TOM1L1, NCEH1, HGD, CES4A, TAS2R3, ZFP28, CORO6, SLC22A23, LDHD, MVB12B, MAPK3,
SMIM22, SCN4A, CFAP74, LRWD1, GABRD, HPR, GRB14, CPNE2, KLHL1, B3GAT1, SERPINB3, OXT, MT1M, TMC3, OR2V2, F2, IFNLR1, HSD3B2, LRRN4CL, P2RY4, SLC25A53, SLC14A2, C11orf86, ANKRD30A, GALNT15,
POU3F2, MMRN2, SPMAP2L, MYOCOS, ZAP70, GOLGA6D, SMCP, MT1A, ZPLD1, ORM1, ENTPD8, STING1, KCND3, HNF1B, RASSF10, CTNNA3, KLHDC7B, GIN1, PNMA5, TOR1AIP1, PSKH2, CLDN16, CAPN9, FTSJ1, RSPH10B2,
APOBEC4, TERF2, OR2AG1, CD34, SLC36A2, ETFB, BAG1, SPINK14, C8orf89, OR9Q1, FGF7, TMC2, RIC8A, DOK1, TRPV3, DLL4, LTF, SLC5A8, NHERF4, ACVRL1, ENC1, PROSER1, ASB4, TRIM55, TSPAN1,
OCM, PRM1, BIN2, HS3ST6, DLGAP4, TENT5D, KCNK17, ZNF366, KCNA4, FUT6, TDO2, EPHB1, TNFSF10, MRLN, OR52K2, MYF5, RNASE11, KIF12, STAC3, RAB25, SCPPPQ1, GPR83, AIFM3, SLC22A14, FIMP1,
HRG, CD52, SMIM35, COL11A2, TGM4, SRPK3, SYCP2, TBXT, TEX26, GOLGA8R, TMEM273, MAGEB17, ADH1A, ADGRF5, OARD1, ITFG1, GYS2, ECD, ZBTB7A, TRNT1, CSNK2A1, KLLN, CFB, ARHGEF38, HKDC1,
ERICH6, OTOP2, AMH, ADAM2, MTR, CHST5, ADGRA3, CX3CR1, TM4SF1, GET3, FOXI2, KLK11, LONRF3, GMNN, RGL4, BCAM, EGR2, ITGAX, SMIM17, TMCO2
